RELL1
Homo sapiens, Harmonizome dataset LINCS L1000 CMAP CRISPR Knockout Consensus Signatures

RELT-like 1.  (NCBI Entrez Gene Database, 768211)

Link: https://ncbi.nlm.nih.gov/gene/768211
Set type: gene perturbation
Association: gene-gene associations by differential expression of gene A following perturbation of gene B
Measurement: gene expression by L1000 assay

Increased expression (250):
XIC, KRT14, HSPA1A, XPO7, SMC1A, CD40, KRT17, TRIM29, SPRED2, AQP3, KCNJ16, DKK1, RGCC, CX3CL1, PROM1, GABRP, ASS1, CXCL8, KRT15, CRABP2, DHRS2, KRT5, KRT7, EHD3, FABP4,
PEG10, SERPINB2, MMP7, CXCL5, PSCA, ATF3, CSRP2, MTUS1, ADGRG6, TFPI2, TNFRSF10B, DDX3X, SGCE, BCAT1, SCGB2A2, CSTA, PDE4B, PFKFB3, CXCL6, MATN2, KRT13, STC2, MGLL, GOLGA8A, AMDHD2,
SAMD4A, MID1, DYNLL1, MT1X, CRYAB, ADIRF, OFD1, SLC39A14, HMOX1, ADAMTS5, MT2A, COL9A3, LMO2, LOXL2, SYNM, OAT, GLA, PPP1R15A, SGK1, FXYD5, APOD, PXDN, GOLGA8H, JMJD6, PAPSS2,
AKAP12, PLK2, SLC2A5, RAB29, POSTN, STK10, SELE, MIA, SASH1, MEOX2, RGS16, ROBO1, ADGRL2, SETD5, THSD7A, BHLHE41, RUNX3, HEY1, LAMB1, LRP4, RBMS1, FHL1, SYT17, KRT23, DUSP2,
EMP1, PKD1P1, ANGPT2, LCP1, KDM6A, SPRY2, KRT16, TM4SF4, MYOF, PXDC1, ADAM12, TMEM100, ATF4, ADAMTS1, HSP90AA1, GAREM1, PRKCA, TNFSF10, LY6D, JAK1, CHAC1, SIK1, FHIP2B, FOXD1, MRC2,
TP63, PRKD3, CLDN5, SPRY4, CAV2, DDX21, HMGCS1, ABLIM1, KCTD9, MMP10, MAOB, NPIPA1, BICC1, VCAM1, ABCG2, IKBKE, ISLR, DZIP1, ASAP2, MET, TIMP4, MCL1, HSPA9, HSPB8, UBA1,
ASNS, FNDC3B, BTF3P11, SLC2A1, CCN2, OLFML2A, DUSP5, VTCN1, DEFB1, SEC14L1, OSBPL9, COL4A1, UCHL1, ASAP1, HBEGF, HOXC10, VEGFA, GALNT14, KLF6, MT1F, TNFRSF21, FGFR1, FADS3, LHFPL6, SERPINB1,
MT1HL1, RBPMS, MAPKAPK2, TAP1, MLLT11, PRKD2, AKR1C2, ARMCX3, RAB13, EDNRB, ZNF512B, STC1, RUNX1T1, RIPK2, PGF, MT1H, DNAJC6, CYP27B1, TFRC, COL6A1, MUC16, IGLL1, INHBB, MXI1, PTK2,
NOTCH2NLA, GPER1, PLXND1, BBOX1, UGT2B28, FGF1, TFPI, CYP1A1, MMP16, RELB, MT1M, LHFPL2, DNAJA1, IFI27, MAFF, RPL10, NRCAM, OXTR, KLF9, MPDZ, WDR19, ETV5, ZFHX4, CD44, KYNU,
BHMT2, PHIP, EN1, PDZK1, MX1, STX4, TXLNA, IGSF3, CDH6, MCM2, PPP1R3C, ABHD4, MAGEA3, AKR1B10, PTN, EDN3, LYPD1, EDN1, LRRC32, PRRC2C, PDZD2, MME, SPRR3, MT1G, PAM

Decreased expression (249):
RPS4Y1, EIF1AY, KDM5D, PAK1, IFITM1, TSPAN4, MAP7, ATP6V1D, PRKCB, RNASE6, POLR2L, LSM5, DDX3Y, AGR2, TFF3, CPVL, RNASE1, ALDH3A2, TOX3, ESRP1, HLA-DQA1, SELENOP, DPYSL3, CLEC7A, ATP8A1,
TPSAB1, TMEM14B, EPHX1, LEFTY1, GSTT1, CEACAM6, CD48, AIF1, CTSH, NMU, MLPH, PLN, SCNN1A, CST3, DACH1, POLE2, WDR7, NRGN, STEAP1, GCA, CLCA1, LST1, USP7, CDCA4, NINJ2,
JCHAIN, RAPSN, BPHL, CHN2, MS4A4A, INSIG1, MICAL2, THAP12, SLC44A4, SPTSSA, PLBD1, TMSB15A, HMGB3, EIF5A, IGSF6, CEACAM5, LY86, GGH, TMEM158, RRS1, ALG8, LMO3, USP9Y, CPA3, CD52,
DCXR, MRPL48, NDUFB1, AMD1, ENC1, MAP2K6, OLFM4, CKS2, UGT2B17, THYN1, FAM162A, MCUB, CCR1, CLDN3, RPA3, EXPH5, DHCR7, IMPA2, CPB1, DHCR24, SERINC5, PRKAR2B, GTF2H5, COXFA4, IQGAP2,
DAPK1, CHKB, PCP4, TTTY15, FGR, SFTPA2, CD300A, RESF1, TMEM106C, STAT3, TMEM126B, FXYD3, MSMO1, ZBTB18, SLC26A3, SELENBP1, CDS1, PID1, AQP9, ATP10B, LSM2, MYB, CDH3, SERPINE2, GALNT12,
ZFP36L1, FGL2, TSPAN8, BCL11B, S100A12, MMP12, OTULINL, CENPU, SELL, FPR1, MRPL23, ESRP2, CD2, NPC2, LYN, CAPZA2, MRPL57, L1TD1, KYAT3, CYBB, IFITM2, SLC27A2, CRLF1, CRYL1, ALPL,
FABP1, MRS2, GLB1L2, FCN1, MTARC1, HNMT, TMPRSS2, SLC39A8, RTN3, PTPN22, THY1, NEDD4L, TIMM8B, ESD, CNTNAP2, SHTN1, CLC, ACP3, HPF1, NACC2, NDUFA7, ENO2, FST, ZG16, SKIC8,
LGR5, SLC7A8, GTPBP8, CD1D, WFDC1, DPM3, RNF43, NSL1, LY96, CCR2, MYH11, PPP3CA, HPSE, GPR37, GSTO1, COPS4, GALNT3, SFTPD, P2RY13, HOXB13, PPA2, MS4A6A, SRC, ATP2C2, AAMDC,
CYBRD1, IKZF1, MRPS33, KRT20, NSG1, UGP2, NOX1, PUS3, ELOVL6, MYCN, SLIRP, PAAF1, TM7SF2, SRP9, RPL26L1, CALML4, RAB38, SAMSN1, MANSC1, IGFBP2, TIMM9, PLA2G2A, MAP3K5, CLEC4A, DPYSL2,
IFITM3, ATP5ME, ENPP4, ORC4, DEGS1, FCGR2B, HSD17B6, TMEM106B, CDH1, AKR7A3, MDFIC, CD9, PRDX2, RBX1, MYCL, ESR1, LTBP1, COQ2, FZD5, STAU2, FKBP3, SATB2, CCNA2, NFE2L3
